Organism: Homo sapiens
Source: Harmonizome dataset LINCS L1000 CMAP CRISPR Knockout Consensus Signatures
Set type: gene perturbation
Association: gene-gene associations by differential expression of gene A following perturbation of gene B
Measurement: gene expression by L1000 assay

Increased expression (250):
MAP7 ALDH1A1 CHGB CCN2 LSM5 KLF6 FABP4 HSPB1 SIK1 GRK5 ACKR3 PELI1 MBOAT7 IGF2BP3 AKAP8 RGS5 TAGLN HPGD ADH1B CGA AKR1B10 KRT20 EPB41L3 COMP SPINK1
CASP7 MFAP5 AK1 AKR1C2 IGFBP6 MTUS1 SEMA6A INSM1 CRIP1 STK10 CYTIP FZD10 GOLGA8A PAX5 GCH1 HSPB8 GPX2 LXN CLEC2B OSR2 PTGIS MIR22HG PALLD DDX3X CKS2
NR4A1 PCSK5 ISG20 FILIP1L FBN2 FOXO1 REV3L GCNT3 F2RL1 CRABP2 AMIGO2 EZR PDGFD CD36 COXFA4L2 CEACAM5 ZNF160 TPPP3 RTN2 MUC2 AKR1C1 OLFML1 CXCL13 CCNB1 TENM3
PFDN4 PDGFRL FZD2 SCAF4 LPCAT1 DUSP1 TXN ATP8B1 UGT2B17 COL10A1 PTHLH COL4A6 CARD10 GOLGA8H RGS13 SCGB2A1 CYP4B1 SS18 HNRNPM ZNF721 RASA4 NKX2-1 GNG11 BTBD3 CYB5R2
ZNF706 ASPN PPP4R3A RABAC1 ESRP1 CTSC MALL ZDHHC13 PLA2G2A GAB2 ETS2 DENND1B RGCC BMP2 ZNF331 MAP2K6 MFAP2 CD55 INA ZFAND5 TENT4A MYO1B RASIP1 ITGA6 ADGRG2
PROCR INSR MAP3K1 IER5 XIC MEOX2 SPINK4 GATA6 TFF3 NR4A2 ASS1 FOXF2 CFD PDIA4 CPE HSPG2 SI LIMCH1 TBX3 COL14A1 YBX3 SWAP70 IFI27 MCF2L AHNAK2
PRKD2 ENPP2 AGPAT2 C1QB JMJD1C DICER1 ZNF165 MCM2 PNISR CD14 FRZB GAS1 RARRES2 MCAM SCGB1D2 HSPA1A CD93 GAS6 MYH11 NFATC1 DOCK9 VPS4B IFNGR1 NIT1 AIM2
POU2AF1 UXT SMPDL3A ADRA2A ADIPOQ IL36G GCG FBXO11 CLIC5 ZNF423 CLCA4 TMEM70 KRT7 RUFY2 PTBP3 NELL2 NPIPB3 ZBTB1 CDH5 SFRP4 CARTPT AURKB P2RY14 RHOH DCN
KLF10 TMEM131 AGTR1 WASHC5 TRAF3IP2 LGALS4 ABHD3 MARCKS CIDEC FGFBP1 PERP ARL14 MYO5C STX3 PLN ELN ETS1 MSANTD2 NCOA2 MFAP4 TM4SF20 RAB2A CDS1 HOXB6 RHOBTB3
HSPA8 WDR7 GLS NDNF SASH1 CLDN7 PON3 CCL19 TPD52 TARS1 HBEGF TRAM1 PLCXD1 CUX1 CCNA2 PPFIBP2 CILP ARHGAP17 FRMD4B ENTREP1 CYP2B6 FBLN1 LAMB3 GOLPH3 SELENOP

Decreased expression (250):
DNAJA3 CHI3L1 LTF S100A8 SERPINE2 PLBD1 NIBAN1 XPO7 MMP1 MT1G BEX1 FGFR3 ADO S100A9 IGFBP5 PITX3 MT1HL1 MT1E RRAGA PHLDA1 GANAB HBD MT1F MT1H CHI3L2
CSRP3 BAMBI SELL MAL ZBTB18 APOC2 ABCC4 PPP1R3C SPRED2 DIRAS3 MT2A SNHG32 CPVL RNF167 ENO2 NRN1 AK4 NPY1R CHPT1 IPO13 BCL2A1 MYBL1 TACSTD2 RNF5 FGR
LGALS3 CTSK MMP8 SNCA GLDC GATM SLC4A1 SLC4A4 CSGALNACT1 PDGFC LST1 CHST2 H2AZ2 MS4A3 SLC39A14 VCAM1 SNX10 EPAS1 F3 GSTM3 DEFA4 CLDN10 FBP1 DEFB1 AHSG
NRGN BPI ALAS2 MMP7 CA2 KAZN LEF1 CCL5 RNASE3 SOX9 FXYD3 NPY MT1X ALDH6A1 UCHL1 CRYM LRIG1 FXYD2 CFI HK1 APOA2 CP CX3CR1 PADI2 COPS7A
DHCR24 GJA1 HP IL7R AKR7A2 TMOD1 CNIH3 C1orf115 SFRP1 PKM KLHDC3 BBOX1 ACP3 ACSM3 STC2 COL9A2 HAMP RAB29 CFB COCH PAH PPM1H DMTN SERPINI1 AHSP
FABP7 CD74 WNT5A AFP ALDH4A1 M6PR TAPBP SATB2 SLC15A2 SMYD3 NME4 SORD FAM162A SEMA4C CTBS CXCL5 PRKCA PLIN2 IDH2 MEA1 STEAP1 PLAAT4 DLEU1 APOBEC3G PKP4
RNASE2 SSX2IP PLPPR1 FCGR3B CYP1B1 GTF3A ETV5 AGPAT1 MPP1 PI3 HTRA1 IL2RG PRKD1 TIMM22 CD300A GLUL SLC1A1 CST3 BBLN KRT5 SMARCA2 ATP1A1 DNAJC6 GCAT TMEM158
APOM ENC1 HBZ CEACAM8 GLYR1 NUDT4 SERPINA1 HILPDA ADAMTS1 THYN1 RPA2 GPR65 CAPG WBP2 PECR ELOVL5 H1-0 FHIT DCXR ANPEP BIN2 TRIB2 ITGB3 UAP1 ENPP4
MICU1 DPH5 CSTA TEX30 PPP3CB PIN1 PSTPIP2 PTGS2 FBXO9 RER1 SRPRB FPR1 CALR HS2ST1 VAMP2 COQ8A PROM1 CDH2 SLC2A4RG ARG1 LRP4 RCAN1 MYB HBB VIM
RHAG PEA15 TLN1 KRT10 MT3 DDOST NUCKS1 DRG1 PCYOX1L PSAT1 PPT1 NHS PMP2 UROD TOMM20 TMEM38B CRYL1 NBAS GAP43 ATP6V0E2 FAM216A EPHX1 PRF1 CNP CLEC5A

Gene set: SCN3A
sodium channel, voltage gated, type III alpha subunit. Voltage-gated sodium channels are transmembrane glycoprotein complexes composed of a large alpha subunit with 24 transmembrane domains and one or more regulatory beta subunits. They are responsible for the generation and propagation of action potentials in neurons and muscle. This gene encodes one member of the sodium channel alpha subunit gene family, and is found in a cluster of five alpha subunit genes on chromosome 2. Multiple transcript variants encoding different isoforms have been found for this gene. [provided by RefSeq, Jul 2008] (NCBI Entrez Gene Database, 6328)
Link: https://ncbi.nlm.nih.gov/gene/6328
